Organism: Mus musculus
Source: Enrichr library SysMyo Muscle Gene Sets
Set type: genes differentially expressed in disease samples or models against controls
Resource: http://sys-myo.rhcloud.com/

Down-regulated or lower (89):
Dcakd Dbh Tmod4 Lmod3 Eef1akmt1 Tuba4a Pfn1 Tmem141 Nr4a1 Mtfp1 Aplnr Paqr9 Rassf3 Frem2 Mgl2 Gata4 Sorcs2 Kcnk3 Metrn Mylk4 Ak4 Tlcd2 Carns1 Fblim1 Retnla
Hnrnpa0 H2-Aa Plxnd1 Ky Dhrs7c Hk2 Lbh Ppp2r3d Ramp1 Tuba8 Dhrs7 Abracl Fgf16 H2-Eb1 Nrep Pla2g5 Smtn Ifngr2 Snapin Tsc22d4 Asb10 Timm21 Akt1 Jarid2 Fkbp4
Mmp15 Tmx1 Lrrc4b Kcne1 Lsm3 Plekhh3 Hpf1 Kdr Dbp Cenpa Hspa8 Cadm4 Scn4b Pola2 Otub1 Itpkb Cxxc5 Auts2 Hopx Ppm1j Smarcd3 Rnf207 Spag7 Txndc5 Egr1
Srsf2 Phlda1 Ccnd1 Ipo13 Mdp1 Smco4 Nmrk2 Irx4 Mlf1 Smim5 Wfdc1 Doc2g Mtss1 Zfp428

Set: MGS948 Murine age8wk heart isoproterenol induced cardiomyopathy v control GSE18801
Study: GSE18801
